Organism: Mus musculus (genes given as human orthologs)
Source: Harmonizome dataset GEO Signatures of Differentially Expressed Genes for Gene Perturbations
Set type: gene perturbation
Association: gene-gene associations by differential expression of gene A following perturbation of gene B
Measurement: gene expression by microarray

Increased expression (227):
ABCA1 ABCB4 ACBD6 ACOD1 ADCY2 ADCY4 ADH1C ADIPOQ ADM ADRB1 ALAD ALDH1A1 ALDH1A3 ALDH3A2 ALOXE3 ANKRD13C APBB1 APEX1 APOA5 APOE ATP2B2 ATP6V0E1 AURKAIP1 BCAT1 BCAT2
CACHD1 CACNA1E CAMK2B CAPG CASP7 CCKBR CD36 CDCA4 CDH13 CDH3 CHAD CITED1 CLCA1 CLEC4F CLIC4 CLOCK CLPB CLTB CNGA3 CPEB2 CRLF3 CRTAP CRYBA1 CRYGB CRYGC
CRYGD CRYGS CUEDC1 DDX51 DECR1 DMP1 DOK1 DOLPP1 DYRK1B ECE1 EDEM1 EFNB3 ELOVL2 EMC4 ENO2 EPHA8 EPYC ERO1B ETF1 F7 FABP7 FBLN1 FCGR1A FGF9 FKBP9
FLT3 GAS2 GATA4 GDPD3 GEM GLO1 GNAT2 GNB3 GNGT2 GSDME GTF2I GUCA1A GZMM H2BC1 H2BC11 HACL2 HEPH HIGD2A HNRNPC HNRNPL HOPX HOXA7 HOXD10 HR HTRA1
IFNAR1 IL12A IL12RB2 INHBB INPPL1 IRF7 ITGAV ITIH2 KCNC1 KIFC2 KRT18 LRATD1 LSM14B LYSMD2 MAL MAP3K1 MAP6 MCEE MESP2 METTL9 MFNG MRM3 MRPL44 MTNR1A MYLK
NAB1 NCOR1 NDUFB11 NEUROG1 NFKB1 NIN NR0B1 NRAS NRCAM OGT OLFM1 OPN1SW PARP2 PDE4DIP PEPD PLEC PLK1 PLK3 PNP POLR1H POU5F1 PPP6R3 PRODH2 PSIP1 PSMG3
PTPN13 PTPRN2 RAB8A RAMAC RAX RCAN1 RCE1 RNF149 RPL35 RREB1 RRM1 RXRG S100A10 SAA2-SAA4 SAE1 SALL3 SAT1 SCG3 SDF2 SDHB SEPSECS SEZ6L SF3B5 SGK1 SHH
SIX6 SLC17A1 SLC25A11 SLC2A2 SLC32A1 SLC6A13 SLC7A2 SMAD7 SMPDL3A SOAT2 SOCS3 SOX13 SPARC SPINT1 SREBF1 SRP9 SSR1 ST3GAL3 ST3GAL5 STAU1 STK16 SUGP2 SULT1B1 SYT1 TAF15
TAF6 TBL1X TBX3 TCF19 TCL1A TEAD3 THRSP TIPIN TLE1 TLE3 TM2D2 TM4SF1 TMEM123 TMEM160 TNFAIP8 TRABD TSPAN33 TSPAN9 TUFT1 TXNDC17 UBTF USE1 VAMP4 VSX2 WWC1
ZDHHC14 ZNF146

Decreased expression (248):
ABCA4, ABHD14A, ACY1, ADAM15, ADCY6, ADIPOR1, AHR, AKR1B1, ALDOC, ALPL, ANKRD33B, AP2A2, AQP4, ARHGAP21, ARL6IP1, ARMC1, ASH2L, BBS9, BCAS3, BCKDHA, BIN1, CA8, CACNB2, CADM1, CALML4,
CCN2, CCNA2, CD164, CD276, CDCP1, CDR2, CEP295NL, CERK, CIAO2B, CNGA1, CNOT8, COL12A1, COL9A1, COQ5, CRX, CST3, CUL3, DCTN5, DDHD1, DDX17, DDX3Y, DGAT1, DHCR7, DHPS, DHRS3,
DNAJB4, DRD4, EED, EPB41, EPHA7, EXT1, FAM3C, FARSA, FDPS, FNBP1, FOXK1, FOXK2, FRYL, GADD45A, GDE1, GET3, GLDC, GNAT1, GNB1, GOLGA4, GRIN1, GTPBP2, HBE1, HIPK3, HOXA1,
HSD11B1, HSF2, IL12B, IL4R, IL9R, IQGAP3, KCNB1, KCNC3, KCNJ2, KPNA2, KPNA3, KRT15, LANCL1, LCP1, LIAS, LLGL2, LMO1, LMO2, LOC102288414, LRP1, LRRC23, LSM1, LSM8, LTA, LY86,
MAGEB1, MAX, MBNL1, MCM3AP, MINDY1, MKNK1, MKRN1, MLF1, MLLT3, MNS1, MPP1, MPRIP, MSH2, MSTN, MYH8, MYL12A, MYO7A, N4BP1, NAA15, NDRG1, NDRG3, NDUFS2, NDUFS6, NEUROD1, NR2C1,
NRL, NT5E, NTMT1, OPN1LW, OSBPL11, OTUD7B, OXCT1, PARD3, PCBD1, PCSK2, PDC, PDCD5, PDE6A, PDE6B, PDE6G, PEA15, PFKFB2, PHKB, PHKG2, PIGQ, PIP4K2C, PKHD1, PLA2G7, PLA2R1, POLR2K,
PPA2, PPARA, PPEF2, PPP1R15B, PPP2R2B, PRDX5, PRKAB1, PRKCB, PROM1, PRPH2, PRUNE1, PSTPIP2, PTGIR, PTP4A3, PTPRJ, RAB28, RAB3A, RAB3B, RAMP3, RCC1, RCVRN, REEP6, RGS5, RHO, RHOU,
RHPN1, RIMOC1, RNF26, ROM1, RPS11, RPS29, RPS6KA2, RPTN, RRAGA, RRP1B, RS1, SACM1L, SAG, SAMM50, SAXO6, SEMA4D, SERPINE2, SHE, SIM1, SIRT1, SLC25A25, SLC38A5, SLC44A1, SLC4A4, SLC7A8,
SMPD2, SNTA1, SNX17, SOX10, SPG21, SPIB, SPP1, SSNA1, SSU72, STAB1, STARD7, STK11, SUN1, SUV39H2, SYT8, TAOK3, TBL1XR1, TBPL1, TERT, TGDS, TIMP1, TMED1, TMEM185A, TNFAIP3, TNFSF12,
TOLLIP, TOR1B, TSC1, TSG101, TSNAX, TTC39B, UMOD, UNC119, UNC13B, UROS, USP29, USP33, VAV1, VIPR2, VOPP1, VPS37C, VTN, XCL1, YBX3, ZC3H3, ZKSCAN5, ZNF276, ZNRF4

Set: NRL_Deficiency_GDS2936_630_mouse_Retinas - 10 days
Study: GDS2936
Link: http://www.ncbi.nlm.nih.gov/geo/query/acc.cgi?acc=GDS2936
